Organism: Homo sapiens
Source: Harmonizome dataset Tahoe Therapeutics Tahoe 100M Perturbation Atlas
Set type: drug perturbation
Association: gene-drug perturbation associations by differential expression of gene following drug perturbation
Measurement: gene expression by RNA-seq

Increased expression (100):
- CD44 (CD44 molecule (IN blood group))
- ITGA2 (integrin subunit alpha 2)
- AKAP12 (A-kinase anchoring protein 12)
- SMAD3 (SMAD family member 3)
- GAPDH (glyceraldehyde-3-phosphate dehydrogenase)
- ZEB2 (zinc finger E-box binding homeobox 2)
- NAMPT (nicotinamide phosphoribosyltransferase)
- FNDC3B (fibronectin type III domain containing 3B)
- B2M (beta-2-microglobulin)
- FTH1 (ferritin heavy chain 1)
- GRB10 (growth factor receptor bound protein 10)
- ABTB2 (ankyrin repeat and BTB domain containing 2)
- LRRFIP1 (LRR binding FLII interacting protein 1)
- VIM (vimentin)
- ABCA1 (ATP binding cassette subfamily A member 1)
- RAD51B (RAD51 paralog B)
- ELL2 (elongation factor for RNA polymerase II 2)
- MAP1B (microtubule associated protein 1B)
- SOD2 (superoxide dismutase 2)
- FN1 (fibronectin 1)
- VEGFA (vascular endothelial growth factor A)
- IMMP2L (inner mitochondrial membrane peptidase subunit 2)
- PITPNC1 (phosphatidylinositol transfer protein cytoplasmic 1)
- ANXA2 (annexin A2)
- MYH9 (myosin heavy chain 9)
- RAB27B (RAB27B, member RAS oncogene family)
- LOXL2 (lysyl oxidase like 2)
- ENO1 (enolase 1)
- CA12 (carbonic anhydrase 12)
- MAP4K4 (mitogen-activated protein kinase kinase kinase kinase 4)
- TGM2 (transglutaminase 2)
- SERPINE1 (serpin family E member 1)
- FAM13A (family with sequence similarity 13 member A)
- ECE1 (endothelin converting enzyme 1)
- ITGB1 (integrin subunit beta 1)
- SYNJ2 (synaptojanin 2)
- PPFIBP1 (PPFIB scaffold protein 1)
- GFPT2 (glutamine--fructose-6-phosphate transaminase 2)
- PKM (pyruvate kinase M1/2)
- TXNRD1 (thioredoxin reductase 1)
- NHS (NHS actin remodeling regulator)
- PCBP2 (poly(rC) binding protein 2)
- EZR (ezrin)
- TIMP1 (TIMP metallopeptidase inhibitor 1)
- ZMYND8 (zinc finger MYND-type containing 8)
- PLOD2 (procollagen-lysine,2-oxoglutarate 5-dioxygenase 2)
- EXT1 (exostosin glycosyltransferase 1)
- FLNB (filamin B)
- SLC7A11 (solute carrier family 7 member 11)
- EDIL3 (EGF like and discoidin domains 3)
- LHFPL2 (LHFPL tetraspan subfamily member 2)
- ATP13A3 (ATPase 13A3)
- TBC1D8 (TBC1 domain family member 8)
- AOPEP (aminopeptidase O (putative))
- HSP90B1 (heat shock protein 90 beta family member 1)
- DCBLD2 (discoidin, CUB and LCCL domain containing 2)
- OPTN (optineurin)
- PSD3 (pleckstrin and Sec7 domain containing 3)
- ADD3 (adducin 3)
- ATP2B4 (ATPase plasma membrane Ca2+ transporting 4)
- HIPK2 (homeodomain interacting protein kinase 2)
- CAMK1D (calcium/calmodulin dependent protein kinase ID)
- SYAP1 (synapse associated protein 1)
- FAM107B (family with sequence similarity 107 member B)
- BIRC3 (baculoviral IAP repeat containing 3)
- UBE2E1 (ubiquitin conjugating enzyme E2 E1)
- SIK3 (SIK family kinase 3)
- IQGAP1 (IQ motif containing GTPase activating protein 1)
- IER3 (immediate early response 3)
- MYO10 (myosin X)
- KYNU (kynureninase)
- SFTPA2 (surfactant protein A2)
- DST (dystonin)
- TNNC1 (troponin C1, slow skeletal and cardiac type)
- PARP14 (poly(ADP-ribose) polymerase family member 14)
- EHBP1 (EH domain binding protein 1)
- ASPH (aspartate beta-hydroxylase)
- FTL (ferritin light chain)
- LRMDA (leucine rich melanocyte differentiation associated)
- PAPPA (pappalysin 1)
- CDCP1 (CUB domain containing protein 1)
- ESYT2 (extended synaptotagmin 2)
- AHNAK (AHNAK nucleoprotein)
- WLS (Wnt ligand secretion mediator)
- MT2A (metallothionein 2A)
- OS9 (OS9 endoplasmic reticulum lectin)
- CYP1B1 (cytochrome P450 family 1 subfamily B member 1)
- EIF4G2 (eukaryotic translation initiation factor 4 gamma 2)
- GNGT1 (G protein subunit gamma transducin 1)
- SIPA1L1 (signal induced proliferation associated 1 like 1)
- MACF1 (microtubule actin crosslinking factor 1)
- CEP250 (centrosomal protein 250)
- RAI14 (retinoic acid induced 14)
- NTN4 (netrin 4)
- MAST4 (microtubule associated serine/threonine kinase family member 4)
- KTN1 (kinectin 1)
- DOCK5 (dedicator of cytokinesis 5)
- KIAA1217 (KIAA1217)
- DYNC1H1 (dynein cytoplasmic 1 heavy chain 1)
- PARP8 (poly(ADP-ribose) polymerase family member 8)

Decreased expression (100):
SDK1 TNFAIP3 IGFBP3 CDH13 NRG1 SLC5A3 PDE4D RBMS3 MTSS1 SRGAP1 HSPA5 GLCCI1 EFCAB13 MAGI2 NHSL1 INTS6 TMTC1 ASCC3 AGAP1 FAM20C SEC31A DNER GPC6 HIVEP2 MRPS6
RABGEF1 PID1 HERC4 TTC3 CYP51A1 NLK TAS2R14 GMDS CXCL8 MAML3 DTNA DLG1 SH3RF3 HEATR5A PMM2 GREB1L PRRX1 IGF1R ZFAND3 CEMIP TRPS1 AVIL LIMCH1 PTGS2 NCAPG2
GABRR2 GBE1 MBD5 CDK14 SCD SERTAD2 ITGBL1 PCNX4 SGIP1 CACNB4 GALNT18 ABCA13 ABCA9 PRR16 ADAMTS6 FANK1 CFAP20DC LARP1B SPDYA CP ANXA10 EIF2AK3 SNX14 GFPT1 LOX
PRH1 CMIP PHF3 ABCA6 EGLN1 KCNMA1 ASH1L TMED3 KCTD16 DDIT3 IQCJ HDLBP NBAS CNOT2 ARHGAP32 OVCH1 RAB3GAP1 ANKRD17 AEBP2 P4HB SLC12A6 HM13 ZCCHC7 PTPRB WNT2B

Gene set: TAK-901_NCI-H1792
TAK-901 perturbation in NCI-H1792 cell line (Tahoe Therapeutics)
